Organism: Mus musculus
Source: Enrichr library Gene Perturbations from GEO
Set type: genes differentially expressed after knockdown, knockout, mutation or overexpression of the named gene
Resource: http://www.ncbi.nlm.nih.gov/geo/

Up-regulated or higher (338):
1700122O11Rik, 1810058N15Rik, 2200002D01Rik, 4930463O16Rik, 4933406I18Rik, 5730510P18Rik, 6230424C14Rik, A630001G21Rik, A730056A06Rik, Aadac, Aard, Acadl, Acox1, Acss3, Actn2, Adamts7, Adap2, Adgrf3, Adgrg1, Adss1, Afap1l1, Afap1l2, Aif1l, Ak3, Aldh1l1,
Amn, Apba2, Apod, Arhgap22, Arhgap25, Arhgdig, Arhgef5, Arl6ip5, Asphd2, Asprv1, Atp1a4, Atp6v1c2, Atxn7l3, AU019823, Bach1, Batf3, Baz1a, Baz2b, Bbx, BC027072, Bhlhe23, C130074G19Rik, C5ar1, Ca1, Ca6,
Calm5, Calml4, Camk2n2, Card10, Cblc, Ccnjl, Cd276, Cd74, Cd79b, Cd83, Cdcp2, Chct1, Chd3, Chmp4b, Chrd, Cidea, Cldn6, Cldn7, Cmklr1, Cmtm3, Cmtm8, Cnih2, Col17a1, Col7a1, Coro1a,
Cpeb1, Cplx1, Cracr2b, Crb3, Crip1, Ctdspl, Cxcl16, Cyp4f14, D830039M14Rik, Dbt, Ddx43, Dek, Dgkk, Dlgap3, Dmrta1, Drc8, Dusp4, E430021H15Rik, Eef1a2, Efemp1, Egr4, Eif4ebp2, Elovl4, Elovl7, Emid1,
Eomes, Fads3, Fam131b, Fam171a2, Fam199x, Farp1, Fcer1g, Fgf18, Fhl1, Fhod3, Fndc5, Fosl1, Foxj1, Frmpd1, Ftx, Fus, Galnt1, Galnt12, Garin3, Gas6, Gbp4, Gclc, Gipc2, Gm19673, Gm3500,
Gm9, Gpr143, Gpr83, Gprc5a, Gpx2, Grap, Greb1, Greb1l, Grem1, Gsg1l, Gsn, Gtpbp4, H1f5, H2-D1, H2-D4, H2-K1, H2-K2, H2-Q1, H2-Q10, H2-Q4, H2-Q7, H60a, Hdgfl1, Hdgfl3, Hebp1,
Hhatl, Hip1r, Hmgn3, Hrh1, Hsbp1l1, Hspa1l, Hspb2, Htra1, Ier3, Ifi205, Igkv8-16, Ikbke, Inhbe, Inppl1, Irf2bpl, Irgm2, Jph3, Kat6a, Kcnj12, Kcnk6, Kera, Kif1a, Kifc1, Klhdc7b, Krt19,
Krt79, Krtdap, Lad1, Lalba, Lamc2, Laptm5, Lgals7, Lgi2, Lmnb1, LOC102633167, Lpgat1, Lrrc75b, Ly6a, Ly6c2, Ly6h, Lypd6b, Lypd9, Mal2, Marveld2, Mcemp1, Med21, Meis3, Mideas, Mlkl, Mob3c,
Mogat2, Morc2b, Mpped1, Mpped2, Mtrfr, Muc13, Mybpc3, Myl2, Myo18a, Nacad, Napsa, Ncf2, Ncoa6, Neurl1b, Nfe2, Nlrc3, Nlrp4f, Nr0b2, Hrg, Nrp2, Oas1c, Oasl1, Or12d2, Or2a54, Or4f53,
Or5b109, Or7g18, Otx2, Padi3, Padi4, Parm1, Pcnx2, Pde6h, Peg10, Perp, Pglyrp1, Phf19, Pla2g7, Plekhd1os, Plekhg4, Plin2, Plk5, Plxdc1, Pmel, Pnet-ps, Ppfia4, Ppp2r2c, Prox2, Prss27, Ptgds,
Ptger2, Ptges, Rab6b, Rac2, Rap1gap2, Rbm3, Rbp1, Reep1, Retreg1, Rhox6, Rhox9, Rimkla, Ripk3, Rln1, Rnase4, Rnf135, Rnf227, Rnf6, Rock1, Rps6kl1, Rrp1, Rtn1, Rufy2, Rundc3a, S100a1,
S100a14, S100a6, Saa2, Sbsn, Scrn1, Sct, Sdcbp2, Septin8, Serp2, Sfn, Slc12a5, Slc25a48, Slc26a9, Slc27a3, Slc30a2, Slc30a3, Slc38a5, Slc43a3, Slc7a6, Slco3a1, Smim22, Snx25, Sp4, Spns3, Spop,
St8sia5, St8sia6, Stard10, Stard8, Sting1, Tead4, Tgfa, Tgfb1, Thy1, Timp2, Tlx3, Tm6sf1, Tmem59l, Tmem9b, Tmt1b, Tnfrsf13c, Tnks2, Tnnc2, Lcp1, Trh, Trib1, Ttc39a, Ttc9b, Ubash3b, Ube2o,
Vezf1, Vill, Vmn1r13, Vstm2l, Vstm5, Wdfy4, Wfdc2, Wnt3a, Xaf1, Zbtb10, Zfp521, Zfp607b, Zfpm1

Down-regulated or lower (262):
1700003G18Rik, 1700010D01Rik, 1700039O17Rik, 1700113A16Rik, 1810010H24Rik, 2410039M03Rik, 2610027H17Rik, 2810427C15Rik, 4930432J09Rik, 4930515G01Rik, 4930515G16Rik, 4930540E01Rik, 4933416I08Rik, 4933427E11Rik, 4933432I09Rik, 4933434P08Rik, 5830410O09RIK, 6030442H21Rik, 6430519N07RIK, 9330159F19Rik, 9430069I07Rik, A430060F13Rik, A830092H15Rik, Aasdh, Aass,
Accsl, Acot1, Acp4, Actc1, Adam3, Adam6a, Adra1d, AF067063, Aga, Akr1c18, Alppl2, Alyreffm10, Angptl6, Ankle1, Ankrd55, Apoa4, Arg2, Arl4a, Atp6v1e2, Aven, Axin2, B230118I11Rik, Bahcc1, BC061212, Bcl11a,
Bpifa1, C130073F10Rik, C1rl, Calca, Casp12, Cbx8, Ccl3, Ccnd2, Ccno, Cd300e, Cd84, Cdk5r2, Cercam, Cfap144, Cfap96, Cfhr1, Chrnb2, Chst7, Clec10a, Cox8c, Cphx1, Cpox, Crip3, Ctxn3, Cyp2s1,
D030034A15Rik, Defa1, Defa22, Defa23, Defa4, Defa6, Dhh, Diras1, Dkk2, Dll1, Dnajb14, Dpep3, Duxbl1, Dync1i1, E130101M22, Ecel1, Eif1ad15, Eif1ad7, Eif1ad8, Elavl4, Eldr, Hlf, Ephx2, Faap20, Fbxo17,
Fbxo3, Fcer1a, Fev, Foxd1, Foxd3, Foxl2, Fzd4, Gadd45g, Gbx2, Gja1, Gm15886, Gm17751, Gm4736, Gm6288, Gm9779, Gm9801, Guca1a, Haghl, Hbb-y, Hbq1b, Hck, Hhipl2, Hoxc5, Htr5a, Ifitm3,
Ifna5, Ighv6-6, Iglon5, Il11ra1, Insc, Kap, Klk4, Klra21, Krtap13, Krtap4-13, Krtap5-4, Krtap6-3, Lce1i, Lef1, Lgals4, Lgals6, Lhfpl5, Lipo1, LOC102640619, LOC625240, Lyrm4, Mael, Mageh1, Mbd3, Mid1ip1,
Mpp2, Mrc1, Mrgbp, Msantd5f1, Msantd5f6, Mtrr, Myh4, Neurod1, Nkx1-1, Nlrp1a, Myc, Npr1, Nudt17, Or10ag57, Or10am5, Or11j4, Or12j3, Or2t1, Or2t45, Or4c121, Or4k40, Or4z4, Or51ah3, Or51g2, Or52p1,
Or5ak4, Or5p72, Or5w20, Or6c216, Or8a1, Or8k22, Pcca, Pcdhb7, Pdc, Pde1b, Pdlim3, Pdzrn3, Penk, Pfpl, Pgcka1, Pitx2, Plcxd1, Plppr2, Pnliprp1, Ppp1r27, Pramel39-ps, Pramel4, Prdm6, Prmt8, Ptchd1,
Ptn, Rbbp8nl, Reg2, Rgs18, Rnd3, Rprm, Rwdd3, Sall2, Samd12, Serpinb1a, Spic, Sfrp4, Sft2d1, Sp5, Shisal2b, Shprh, Six1, Skint11, Skor1, Slc11a1, Slc15a1, Slc25a27, Slc39a2, Smco4, Smg8,
Sp110, Sp8, Spaca5, Spata31g1, Sprr2e, Spta1, St6galnac3, Taf7l2, Tal1, Tcl1b2, Tcstv1a, Tcstv2c, Tcstv3, Themis3, Tm4sf4, Tmem106c, Tmem210, Tnfsfm13, Tpo, Trim36, Trim61, Ube2u, Usp17la, Usp17lb, Vax2,
Vmn1r192, Vmn1r195, Vmn1r227, Vmn1r43, Wdr17, Wdsub1, Wnt10a, Wt1, Zfp14, Zfp467, Znrf4, Zscan4c

Set: Mbd3 KD mouse GSE31008 sample 1325
Study: GSE31008
